Set: GSE173405 4 V 0 DMBA MOUSE
Species: Mus musculus
Database: Enrichr library RummaGEO DrugPerturbations 2025
Study: GSE173405
Set type: genes differentially expressed after treatment with a drug or compound
Resource: https://rummageo.com/

Up-regulated or higher (9):
Cimip2c Fam241b Tmem247 Imp3 Zic2 Tnni3k Dctn3 Lrp10 Surf2

Down-regulated or lower (14):
Snx13 Pign Rsph4a Setd7 Tmtc3 Slc40a1 Lrrtm2 Arfgef2 Osbp Cip2a Edem3 Jak1 Zfyve16 Etaa1
